# MET_knockout_247_GDS3148

Organism: Homo sapiens
Source: Enrichr library Kinase Perturbations from GEO
Set type: genes differentially expressed after knockdown, knockout, mutation or overexpression of the named gene
Resource: http://www.ncbi.nlm.nih.gov/geo/

Up-regulated or higher (300):
ABCA3, ABHD14B, ACADS, ACKR3, ACO1, ACOT9, ACY1, ADAMTS5, ADD1, AGRN, AK3, AKTIP, ALDH6A1, ANKRD11, AOPEP, AP1AR, APBB2, AQP11, ARHGEF26, ARRDC1, ARRDC2, ASPA, ATAD2, ATRX, BATF3,
BMPR1A, BRCC3, C1QC, CA5A, CACNA1H, CACNA1S, CACUL1, CCDC6, CCDC93, CCNA2, CCND3, CD70, CD81, CDHR5, CDO1, CFAP126, CHD8, CHI3L1, CLEC16A, CMBL, CPS1, CPT1A, CRYBA4, CRYBB3, CSF1,
CX3CR1, CYP11B1, CYP8B1, DAPK3, DCT, DLK2, DLX6, DMPK, DNAJB1, DUOXA2, DUT, DYRK1A, ECHDC3, ECI2, EFHC2, EFTUD2, EHD1, ELAVL3, ELF3, ELOA, ELOC, ENOPH1, ENPP3, EPS8L2, ERCC6L2,
ETFA, ETFB, F2R, FABP9, FAM219B, FANCD2, FEN1, FMN1, FMO5, FTL, GAS2, GCC2, GFRA1, GGCX, GIP, GLIS3, GLO1, GLUL, GNA12, GPAT4, GPBP1L1, GRB14, GRIA1, GSX2, HAAO,
HACD1, HAPLN2, HARS2, HERPUD2, HIKESHI, HMX3, HNF1B, HOGA1, HOXB5, HPX, HS2ST1, HSD17B12, IGF1, IL33, IL34, ING2, INPP4A, ITGA5, ITGA7, KATNBL1, KAZN, KCNN3, KHDRBS3, KIF13B, KIF3B,
KIT, KMO, LACTB, LATS2, LHX6, LOXL2, LSM3, LY6D, LYPLA1, LYPLA2, LYRM1, MAFB, MAG, MAN2B1, MCM2, MCM4, MED1, MESD, MFN2, MGMT, MISP, MMD, MRI1, MRTFB, MUSTN1,
MYO1C, NABP2, NCAPD3, NDC1, NDUFS4, NEDD4L, NEUROG3, NNMT, NR2F6, NSDHL, NT5DC2, NUBP2, NUBPL, NUSAP1, OAT, OCIAD2, OR10A5, ORC4, OTOF, OVOL2, P2RY13, PA2G4, PABPC4L, PAPSS2, PAXBP1,
PCDH10, PCSK4, PDCD6, PDE2A, PDE7A, PDXP, PFKFB1, PHKA1, PIGN, PIH1D1, PMEL, POLG2, PORCN, POU2F3, PPARG, PPP1R14A, PPP3CB, PRIM1, PRKACA, PRKCI, PRMT3, PROP1, PRPH, PRSS23, PRSS3,
PRXL2B, PSTPIP1, PTCHD3, PTGS2, QKI, QPRT, RAB28, RAD23A, RASIP1, RCBTB2, RERE, RFNG, RHBDF1, RMDN3, RPA1, RSPH3, RSU1, SCAMP5, SCEL, SCN4A, SDHC, SELENOP, SEMA3C, SERPINI2, SESN3,
SFTPD, SGCB, SGK1, SH3BGRL, SH3RF1, SHC3, SIRAL1, SIRT3, SLC12A3, SLC22A4, SLC25A10, SLC25A22, SLC35A4, SLC39A13, SLC39A3, SLC5A2, SLC75A1, SLCO1C1, SLIT1, SMC3, SNIP1, SNX7, SPA17, SPINK4, SPMAP1,
SPOPL, ST3GAL6, SUN1, SYN2, TACO1, TAF1, TAOK3, TBATA, TBC1D2B, TBX18, TCEANC2, TCF12, TDP2, TEAD3, TEKTIP1, TEX47, TGM2, THRB, TIMP2, TINAG, TLK2, TLX3, TMEM38A, TMEM45A, TMEM67,
TP53RK, TSEN34, TSSK4, TUBA4A, TXNRD2, UBE2I, UBE2T, UBN1, UCP1, UCP2, UNC5B, UNC5CL, VMA22, VNN1, VPS35L, WDR7, WWC1, YIPF2, YIPF3, ZFPM2, ZMYM4, ZMYND19, ZNF317, ZNF358, ZNF511

Down-regulated or lower (300):
AATF, ABCA1, ACTL7B, ACVR2A, ACVRL1, ADAM10, ADGRE1, ADPRS, ADRB2, AGPAT1, AKAP8L, ANKLE2, APP, ARAF, ARF5, ARHGDIG, ARHGEF2, ARIH2, ARL4A, ASB15, ASPSCR1, ATG7, ATP6AP2, ATP6V0D1, ATP7A,
AUH, BAK1, BEAN1, BECN1, BMX, C1GALT1C1, CA2, CACNA2D1, CAMTA1, CASP8AP2, CCDC90B, CD164, CD1D, CD44, CDC50A, CDIP1, CDK16, CDK5RAP1, CEP295NL, CHCHD7, CHD1L, CIDEA, CLDN6, CLPB, COMMD2,
CR1L, CSNK2A1, CSTF3, CTF1, CUZD1, CYP2C18, CZIB, DBNDD1, DCTN5, DCTN6, DDX3Y, DIABLO, DNAJB5, DNAJC7, DNM1L, DYNC1LI1, EIF4A3, ELF1, EML6, ENC1, ENTPD2, EP300, ETFRF1, FABP6, FAM151B,
FAM234B, FAM32A, FASTK, FBXO3, FBXO45, FBXW2, FETUB, FLI1, FLOT2, FMNL3, FOLR1, GALNS, GALNT16, GCSH, GIPC2, GLTP, GMFG, GNA15, GPR162, GPR63, GTF3C1, GUCA2B, H1-0, HEBP1, HERC2,
HGFAC, HOXA4, HSPA13, IGSF3, IKZF3, INTU, IQGAP1, ITGB1BP1, ITGB2, IYD, JADE1, JOSD2, JRKL, KCNE4, KCNJ6, KDR, KIF24, KLHDC9, LBR, LEF1, LHX9, LMAN1, LMBRD1, LMTK2, LOC730159,
LRRC8D, LRRC8E, LYSMD4, MAN1B1, MAP2K6, MAPK3, MB21D2, MCF2, MCMBP, MDFIC, MED22, METTL13, MNAT1, MORF4L1, MPDZ, MRPL19, MRPL2, MRPL32, MRPL55, MS4A1, MSX2, MTM1, MYO18A, NAA30, NAP1L2,
NAT9, NBEA, NCF1, NCOA2, NF2, NKPD1, NOS2, NOSIP, NTN3, OCLN, OMA1, OSTM1, P2RY14, PARP2, PCDHGA12, PDCL, PDE3B, PDE8A, PEX19, PFDN6, PGAM2, PGC, PHKG2, PIGA, PKNOX1,
PLA2G12A, PLIN5, PLK1, PMM2, POLDIP3, POLH, POU6F1, PPP3CC, PPP6R2, PQBP1, PRPF18, PSEN2, PSMD12, PSMD4, PTPN14, PTPN20, PTPRF, PTPRT, PYCR3, QTRT1, RAB13, RAB1A, RAB3B, RAB3GAP2, RABEP2,
RABIF, RARA, RCN2, RETNLB, RHAG, RILPL2, RNF115, RP1, RSPRY1, SCARA5, SDCBP, SERINC3, SERPINB2, SERTAD1, SFMBT1, SGO1, SHISA9, SIAH2, SLC10A7, SLC12A9, SLC15A3, SLC25A38, SLC25A46, SLC30A1, SLC35A1,
SLC35B2, SLC36A1, SLC38A10, SLC68A1, SMC5, SMCR8, SMIM12, SMS, SNX21, SOX17, SPEN, SPRYD4, SPRYD7, SRP9, STAR, STARD3NL, STIL, STK25, STX5, SUPT7L, SYCP3, SYT11, TAF13, TBC1D21, TBC1D30,
TCERG1L, TCF15, TEFM, THBS4, THSD1, TIMM21, TK2, TM4SF5, TMCO6, TMEM144, TMEM167A, TMEM182, TMEM39A, TMEM9B, TMPRSS15, TMPRSS6, TP53INP1, TPRA1, TPRKB, TRAPPC12, TREM2, TRIM42, TRIP4, TSPYL2, TTC17,
TXNDC12, TYW2, UBE3A, UBXN8, UIMC1, UNKL, UTP20, VPREB3, VPS4B, WDR48, WNT6, WNT7B, XPA, XPO1, YES1, YIPF5, ZC3HAV1, ZFP92, ZFYVE27, ZMYM6, ZNF148, ZNF560, ZNF622, ZNF639, ZYG11B

Study: GDS3148
